Organism: Homo sapiens
Source: Harmonizome dataset CM4AI KOLF21J CRISPRi Gene Perturbation Atlas
Set type: gene perturbation
Association: gene-gene perturbation associations by differential expression of gene A following perturbation of gene B
Measurement: gene expression by RNA-seq

Increased expression (280):
SULT1A4, PCDH8, LCN12, SLC28A3, VGLL2, FABP12, OC90, TMEM121, TREML1, TYROBP, MMP28, BIRC7, F8A3, TRIM77, SIGLEC1, CXCL13, TUBB1, SLC30A2, GRIA2, SSTR5, DIRAS2, SHCBP1L, MYOM3, GIMAP4, MYO1G,
CLEC14A, HMX1, STING1, RBP4, WFDC11, FCGR3B, PRG2, TMEM52B, SELENBP1, C5orf46, ASCL2, AOC1, SGCG, SGCA, DDX53, ETV1, AIPL1, CHRNB2, MPP4, MYL3, ABCA4, NWD1, OR10H5, SLC10A6, GNGT2,
IL33, LRRC72, DMBX1, CXCL16, UROC1, HTR3C, MAG, ESM1, DTHD1, FOXD1, VSIG8, DNAI2, CSAG2, IL6, IL5, NPIPB8, COX8C, CNTFR, PRR4, GLP2R, GZMM, TPTE, AWAT1, RNF183, NHLRC1,
GRXCR1, RAET1E, FOXC1, STARD6, FOXA2, TM4SF1, SOX18, DDO, C8orf48, CCL1, PDE7B, PAX6, GFAP, RHCG, TRIM10, DUSP8, NTRK1, CFHR3, GPR75, TMPRSS11A, RPL22L1, AGTR1, INHBB, TFF2, SCN2B,
CD19, OLIG2, MAB21L1, SLC13A2, LRTM2, CEBPE, BSPH1, IL9R, SAMD5, BTNL3, CHRNA1, ZNF703, SMKR1, FAM240C, CTSF, SI, VAX2, FNDC1, KCNK4, EXOC1L, REELD1, CFAP157, SMIM23, WNT7B, PKDREJ,
SLC6A12, PCDHGA3, CIMAP1C, PON1, CFAP73, DRD5, MUCL3, SCT, TEX13D, RELN, TEKT1, WNT7A, KLF4, IHO1, KAZALD1, SLC32A1, OR56B2, CD80, ARGFX, LRRC31, SLC17A6, OTP, PDCD1LG2, GLT6D1, PATE2,
VTCN1, SLURP2, IFNK, ADRA1B, ANGPTL5, TAS2R41, PNMA8B, NLRP14, DMRTB1, SPMAP2L, TGM6, TGM4, FUT6, RIPK3, DRC5, CPO, DEFB136, ESAM, ONECUT3, GK3, PHOSPHO1, NYX, PCARE, TSPAN19, NUTM2A,
IL12A, TRIM29, PRR15L, SLITRK2, SUN5, EPO, CSPG4, LTC4S, SENP3, GPATCH1, RPS2, GRHL3, MRPL40, EIF3F, C19orf33, CIZ1, KIAA0825, ILDR1, UBQLN2, ZSCAN2, ROCK2, PDIA6, CNOT12, SPATA33, HNRNPM,
ANO8, SLC33A2, H4C1, UBQLNL, AGFG1, ELF3, FTH1, COX7C, PDYN, MTRF1L, ZBTB40, DOCK10, XPR1, GADD45GIP1, RARB, SRPK2, CTCF, ACTL8, RIPPLY2, RDH12, DUSP28, LRRC36, MSI2, TPGS2, ACP2,
AMOTL1, CA14, RPL30, ZZZ3, PFN1, MVD, RBPMS2, RPL24, MRPL36, CALCB, ANKRD49, DHX57, TBPL1, UBR2, PLEKHA7, PANK3, SOCS1, GLRA1, HNRNPAB, SDC4, PPP1CB, SLC2A6, NDUFB10, HUNK, EIF2B1,
TSBP1, CSRP2, MECP2, PTX3, TMED2, RPS21, ITGB1, GINS2, CCDC3, COX7A2L, RIMS1, NPHP1, OTUD1, RPL10, MACROD1, FECH, STAU1, RPL4, MROH1, ACSBG2, CRACD, ARPC2, RPS28, RAB42, GOLGA1,
RPP40, MCM3AP, UTP25, STOML2, KIF7

Decreased expression (110):
CFAP144, SFRP5, MTMR11, ZNF564, DND1, LCN2, YY2, KLHL15, GNAQ, CCDC196, ABCA2, MUS81, NLRC5, SLC26A11, ZKSCAN4, IKZF3, RASSF6, PADI1, ACOX2, PTPN7, SPTBN5, IL2RB, CLCNKB, CD8A, TP53INP2,
PRRX1, TMEM217, DUSP10, NAT2, AANAT, KLB, GCSAM, C1QTNF1, GOLGA6L4, ZNF396, CIMAP2, SH2D7, CDC40, NIPAL4, C11orf86, PLA2G5, CARD19, EIF5A, STAC3, ARRDC2, CTTN, MRPL19, UNC5D, SIL1, AK3,
TNNI3K, NDN, WDPCP, LARP7, BEGAIN, POMT1, PPFIBP2, AFMID, KCTD21, CLDN23, AACS, IL12RB2, CHRNA9, SPINK1, CNDP1, FBXO15, SLC37A2, SAMD3, ZNF277, PCDHB2, ATP10B, LRRC40, LRRTM4, MRPL22, INPP4A,
ZBTB45, CCNB2, AIRIM, TTLL6, ANKRD13A, BLMH, WIZ, ZNF28, RNF20, CCDC93, ZNF598, MYLK3, KLF9, DIAPH1, NOL9, IARS1, GAB3, MX2, ACOX1, CYC1, IL1RAP, CFTR, CACNA1A, SLC27A6, ZNHIT6,
VAMP2, TJP3, BMERB1, SEC13, ENSA, PKP3, TLCD3A, SLC1A3, ZSWIM1, ANKMY2

Set: YIPF1
Yip1 domain family, member 1.  (NCBI Entrez Gene Database, 54432)
